Gene list: Altered Hotair Knockdown Mcf-7-Tnr GSE124934 1
Species: Homo sapiens
Database: Enrichr library RNAseq Automatic GEO Signatures Human
Study: GSE124934
Set type: genes differentially expressed between conditions of a GEO RNA-seq study

Up-regulated or higher (250):
ACHE, ACTA2, ACTL6B, ADCYAP1, ADM, AEN, AMER3, ANK1, ANKRD1, AP3B2, APLP1, ARRDC3, ASPHD1, ATF3, ATL1, ATP1A3, BAK1, BCAN, BEX1, BICDL1, BLOC1S2, BSN, BTG2, BTG3, C11orf87,
CALB1, CALCB, CARMIL2, CCDC92B, CCN3, CCNB1IP1, CDK5R2, CELF3, CELF6, CELSR3, CEMIP, CENPQ, CEP15, CGA, CHD5, CHGA, CHGB, CHRNB2, CMBL, COL5A3, COX20, CPLX2, CPNE4, CRMP1, CRTAC1,
CTD-2021K4.1, CYP4F2, DDIT3, DDX25, DHRS2, DISP2, DISP3, DLGAP3, DNAAF3, DNAH17, DNAI3, DRAM1, DRAXIN, DRD2, DTX1, DUSP1, DUSP14, EDA2R, EGR2, EGR4, ELOVL2, EMILIN2, ETV5, F5, FAM13B,
FAM184B, FAS, FDXR, FGF14, FNDC5, FOSL1, FRG2B, FSTL5, FTL, GABBR2, GABRD, GADD45B, GDAP1, GDAP1L1, GLS2, GNAO1, GOLGA7B, GPR158, GPR19, GRHL3, GRIA2, GRIK2, GRIK3, GRIP2, GRM2,
HBA1, HBA2, HBEGF, HERC5, HRH3, HSPB8, ID3, INHBE, INSC, INSYN2A, KCNB1, KCNC1, KCNC3, KCNH4, KCNK10, KCNK3, KCNS2, KIAA0408, LHX3, LHX5, LIF, LMNA, LRP12, MANEAL, MAPK11,
MAPK8IP2, MARCHF4, MMP24, MTCL3, MVP, NBN, NCAN, NECTIN4, NEUROD4, NEXMIF, NFASC, NHLH2, NIP7, NMNAT2, NR6A1, NRSN1, NSG2, OAS3, OLFM3, PAX5, PCDHA10, PCSK2, PEX5L, PGBD5, PHF21B,
PHLDA3, PHYHIPL, PLAAT3, POU4F2, PRAMEF12, PRKAB1, PRKG2, PRUNE2, PSD, PSMB8, PTPRH, PYROXD1, RAB39A, RAB3C, RAD51C, RAI2, RGL1, RIMS2, RIPPLY2, RP11-432M8.8, RP11-432M8.9, RP3-403A15.5, RPS27L, RTBDN, RUNDC3A,
SACK1B, SAT1, SCAMP5, SCG2, SCG3, SCN3B, SCN8A, SCRT1, SCRT2, SERTAD1, SESN1, SESN2, SEZ6, SEZ6L, SEZ6L2, SKOR2, SLC18A3, SLC24A2, SLC35G2, SLC3A2, SLC6A17, SLC7A5, SLC8A2, SNAI1P1, SNAP25,
SNHG32, SPATA18, SPINK1, SPRR2D, SPTBN4, SST, SSU72L1, SSU72L2, SSU72L4, SSU72L5, SSU72P6, ST8SIA3, STMN2, STX3, STXBP5L, SV2B, SV2C, SYN1, SYP, SYT14, SYT4, SYT5, TAC1, TBK1, TCERG1L,
TGFA, TIGAR, TLCD3B, TMEM121B, TMEM145, TMEM179, TMEM198, TNFRSF10B, TNFRSF10D, TP53I3, TRIM43, TRIM49, TRIM49B, TRIM67, TRMT61A, TSC22D3, UAP1L1, UNC13A, UNC79, UNC80, UPP1, VGF, VSTM2A, XKR7, ZNF79

Down-regulated or lower (250):
ABCA2 ABCA3 AC000041.8 AC243587.1 ACLY ACSL4 ADAM22 ADGRA2 AFF3 AKT3 ALDOC AMOT AMPD2 ANKRD9 AP3M1 ARC ARF3 ARHGAP19 ARHGEF10 ARHGEF2 ARL2 ASAP2 ASMTL ATP11C ATP1B2
ATP2C1 ATPAF1 B4GAT1 BCL9 BECN1 BICC1 BST2 BUD23 C1QTNF6 C21orf58 C5orf15 C6orf120 CANX CAPNS1 CAVIN1 CCM2 CCNE1 CCNJ CDCA4 CELSR1 CELSR2 CGREF1 CHORDC1 CHRDL1 CHSY3
CILK1 CLSTN3 CLTCL1 COL12A1 COMMD6 CORO1C CRAT CRIM1 CSPG5 CTD-2192J16.17 DCAKD DHTKD1 DNAAF5 DNAH11 DNMT3B EFNB3 EGFR EHD3 EID1 EIF1B EIF5B EIPR1 EMP2 F2R FADS2
FAM217B FBXW11 FNDC10 FREM2 FSD1 FZD2 GABRE GDF11 GHITM GID8 GJA1 GLB1L2 GNAZ GPALPP1 H1-0 HIP1 HMG20B HMGA2 HMGN2P5 HOXB5 HOXD10 HSPA12A HSPA1B HSPA1L HSPG2
IDH1 IDH2 IDI1 IGFBP5 IPO8 IQCB1 ITGA6 JARID2 JKAMP KLHL41 LDHA LHX4 LIG3 LRP8 LRRC20 LRRC3 LRRC45 LRRFIP1 LSM14A MACF1 MAGEF1 MAP2K5 MAP4 MARCKSL1 MEX3A
MIER3 MLLT6 MOGS MPC1 MRC2 MRPS6 MUC6 MYBL1 MYLK MYO9B MYOM2 MYRF NAB1 NBDY NCKAP5L NFATC2IP NID1 NLGN2 NOTCH3 NPTN NUP210 NXN OGDH OMA1 OR51E2
OTUD6B PADI2 PALM2AKAP2 PAQR8 PCYOX1L PFKP PFN2 PGRMC1 PGRMC2 PKP2 PLPP6 PNMA1 PNMA2 PODXL POGLUT2 POLDIP2 PPFIA4 PPM1F PPP1R26 PSTPIP2 PTPN11 PTPRF PTPRK PTPRS R3HDM2
RAB23 RAD23B RAN RAP2C RHOC RHOT1 RHPN1 RND2 RNF157 RNF213 RNGTT RP11-1277A3.2 RP11-726G1.1 RP11-797H7.1 SALL2 SCAMP1 SDC2 SELENON SEMA4G SERPINF1 SH2D5 SHTN1 SLAIN1 SLC1A1 SLC6A6
SLC9D1 SMTNL2 SNRNP27 SNX12 SOX12 SPATC1L SPDL1 SQLE SRD5A3 SRSF11 STC1 STON1 STOX1 STT3A SV2A SYNCRIP SYNPO TEAD2 TEX15 THEM6 TIMP3 TMA16 TMEM109 TMEM123 TMTC4
TOM1L1 TRIM69 TSPAN2 TSPAN7 TTL TUB TUBB4A TUBB6 TYSND1 UBAC2 UGP2 USP12 UXS1 VAMP7 WASH5P WDTC1 WWC3 YPEL1 YWHAG ZBTB12 ZEB1 ZFYVE21 ZNF521 ZNF711 ZP3
